# CSNK1G3

Organism: Homo sapiens
Source: Harmonizome dataset LINCS L1000 CMAP CRISPR Knockout Consensus Signatures
Set type: gene perturbation
Association: gene-gene associations by differential expression of gene A following perturbation of gene B
Measurement: gene expression by L1000 assay

casein kinase 1, gamma 3. This gene encodes a member of a family of serine/threonine protein kinases that phosphorylate caseins and other acidic proteins. A related protein in the African clawed frog participates in the transmission of Wnt/beta-catenin signaling. Alternatively spliced transcript variants encoding multiple isoforms have been observed for this gene. [provided by RefSeq, Jul 2012] (NCBI Entrez Gene Database, 1456)

Increased expression (250):
PROM1, SNAP25, ADAMTS1, ZIC1, MGLL, SERPINA3, GRN, JUNB, BASP1, BIRC2, ATF3, TGFBI, CHN2, IFI6, GNAS, SCRG1, SOX9, GSTM3, ST18, SCG5, MT1M, SEZ6L2, LTF, CST3, SLC25A13,
CLPX, COPS7A, MANSC1, PDLIM4, HMGCS2, RGS3, ETFB, GRIA2, TM4SF1, DNAJC15, LGALS1, PTPRD, DUSP2, COL9A3, TFPI2, MFAP3L, CTSZ, HSD17B2, AZGP1, MMP7, KCNK3, QPCT, FOLR1, TENT5A, MT1F,
CLCN4, MMP1, TRIB3, CEP57, RHOBTB3, TACSTD2, NEFH, RAB13, SFXN3, PPM1H, FOSB, CPS1, PCSK1, BTG2, SDC2, PFDN5, MET, DLK1, AGT, BTF3P11, SPOCK1, SH3GL2, IER2, IFIT1, SCGB2A1,
RHOB, SLC1A1, LGR5, LOC283683, CYBRD1, APOA1, MSRB1, IFITM3, DUSP6, ACSM3, CDC42, PBLD, IFI44, WLS, SERPIND1, F3, FEZ1, NEU1, SRC, MB, MAGED2, NUPR1, NCALD, RER1, TIMM17B,
IL13RA2, RGS2, GLRX, PPP1R3C, CSRP1, TMBIM1, ADAMTS5, DHRS2, LMO2, AHR, UGT2B4, ISG15, NRCAM, NRIP3, EDIL3, ASNS, SORBS2, MGP, FAM114A1, S100P, CYP2E1, SLC38A4, FOXF1, VAMP8, IGFBP1,
RAB4A, MAP3K7CL, DIXDC1, BCL7B, SRPRA, YPEL5, CHMP4A, SYNGR2, GNG11, GFAP, LRRC17, GNA11, HMOX1, CRP, GLUD1, UCP2, BAD, DAP, ATP6AP1, VCAM1, CDO1, SLC14A1, AGR2, GPC3, AK1,
INSM1, COL9A2, MAP7, GSN, MLF1, PXDC1, SPHK1, SH3BGRL, BHMT2, SH3BP4, CMTM6, GOT1, NAV3, EXT1, RNASE1, CD302, LECT2, REEP5, AP1S1, BLTP2, MGAM, IRX5, TSC22D1, ORMDL2, KDELR3,
PRUNE2, RAB40B, CACNA1A, PLEKHA5, MLF2, FUCA1, TSPAN8, BCAS1, EEF1A2, COBLL1, PRAME, REXO5, APOB, SNCA, NEUROD1, PLPPR1, BTG1, GUCY1A1, REEP1, BEX1, ATP9A, SLC6A1, MX1, MRPS16, PAH,
MDK, PRSS21, ARG1, TNFRSF12A, FTH1, APLP2, THYN1, DCPS, DDAH1, SIDT2, ZNF365, CDR2L, CPB2, KRAS, SORL1, EPAS1, PDCD6, PRKACB, UGT2B28, GALNT7, SERPINA6, DDX42, PSCA, ENPP4, SLC16A6,
BMP2, NHLH2, HLA-DRA, PPARGC1A, SC5D, CTSK, ARL3, DYNLT3, ATP5MG, CYBA, LIMCH1, NQO1, CAB39, SLC17A6, ZMYM2, ZFP36L1, SMAD7, TOB1, NPM3, INHBE, SIK1, ETF1, FABP1, GABARAPL1, ARF3

Decreased expression (249):
ADM, SFRP4, KIF14, LSM5, CA12, SPRR1B, S100A10, GJA1, KRT6A, POLE2, WT1, COCH, CLDND1, HEATR1, OPN3, CEACAM6, SERPINB4, CLIC5, SLC16A1, TMEM176B, POSTN, FAM3C, IKBKE, SPRR1A, RHCG,
COXFA4L2, PRKAR2B, MAFB, MYH10, PTGER3, NELL2, AEBP1, SPRR3, ESRP1, S100A7, SERPINB3, MMP12, FABP4, NPIPB3, CCNB1, NTS, CENPE, PKP2, SPRR2B, TSPAN7, PODXL, CASP7, KRT13, CCL19, GNA14,
GUSBP3, MKI67, PI3, CELSR1, RARRES2, KRT16, PLN, C3, CLEC2B, DSG3, CDH1, TARBP1, IL32, CHST15, LY6D, KDR, MALL, LYN, NCK1, ANK2, PHLDA1, ECHDC3, DSP, NDC1, AKAP12,
SLC25A24, CEACAM5, DIAPH2, CXCL12, GZMK, GAS1, CXCL9, CRABP2, AQP3, GSTA4, EDNRB, EIF3M, GZMA, CXCR4, CMAHP, ALDH5A1, TPD52, FOXO1, CENPF, IGF1, ANKS1B, THBS2, DEFB4A, MYBL2, THY1,
DPYSL3, PLEKHJ1, KLK13, L1TD1, ADH1B, HLA-DQA1, COL15A1, MUC4, LXN, NUP205, TMEM176A, ASPM, YWHAE, STOM, KRT6B, POLG2, PBX1, S100A9, SERPINB9, MZB1, NUP210, POU2AF1, C1QBP, KRT1, KRT8,
HSPA6, RHOH, KRT81, TUBB2A, CLDN8, ME2, MICALL1, FUBP1, GPRC5A, ZNF395, ALDH3A2, IL15RA, CD36, CALML3, EGLN3, FAR2, OCRL, CLDN7, HOPX, KRT15, AHCYL2, PAICS, SLC25A37, FABP5, CFDP1,
CELF2, PTGIS, NANOG, POLR3G, F2RL1, PKP1, EDEM1, HSPE1, GAB2, AOC3, CILP, PLS3, PRP4K, HSD17B11, CD38, COL14A1, NOP56, MTERF3, CAV1, KIAA0753, RNF144A, GABBR1, C7, ALG6, NMB,
LCP2, ZC3HAV1, NETO2, SH3YL1, PPL, SCAF4, PALLD, MCM10, TFAP2C, CEACAM7, CFD, SCD5, MXRA7, PLPBP, MARCKS, PMP22, PSMD11, LDB2, PRELP, EFEMP1, ECPAS, SVIL, DIPK1A, CLCA2, SMC6,
BOP1, FBXO21, XPO7, CES3, MYO1B, ACOT7, RBM26, WDHD1, HSPH1, FCRL2, TAF1A, CEP55, QRSL1, NFE2L3, CASP10, BAG2, TNFSF13B, MIS18A, CDC6, LRRC37A3, DSC2, TFCP2L1, CHD1L, PCSK5, OPHN1,
CDH3, KLF4, JAG1, RARRES1, ABCG2, QTRT2, SRSF1, PBX3, MXI1, SLC7A7, STEAP1, MARCHF3, MTUS1, FLT1, IL2RG, ALG8, CSNK1A1, IDO1, API5, SPINK5, ARHGEF6, CSTA, ARHGEF10, KLK10

Link: https://ncbi.nlm.nih.gov/gene/1456
